# LJP005 HS578T 24H-GSK-1059615-1.11

Organism: Homo sapiens
Source: Enrichr library LINCS L1000 Chem Pert
Set type: genes differentially expressed after treatment with a drug or compound
Resource: https://clue.io/

Up-regulated or higher (77):
PSD3 F2RL1 SELENOP SRRM2 DNAJC6 FABP4 SOS2 PROS1 CDK5RAP3 STC1 CXCL1 ITGAV FAM8A1 IRS1 SLC6A14 LXN KCTD12 ANKRD36B MT1X PLCB1 IKZF1 SOX4 CSGALNACT1 FOXO4 CD44
SPOCK1 EFEMP1 DST CXCL2 LAMA2 MYO6 SCD5 MMP9 CLDN8 ATP9A SULF1 ADAMTS5 AMIGO2 ASMTL MT1G MAN2A1 TRPS1 EGR1 GABBR1 F13A1 SCGB2A2 KLHL24 POSTN KCTD5 F2R
EGR3 GEM CHI3L1 APOD MT1F LDLRAD4 RNASET2 SYNGR3 EMP1 FASTKD5 P4HTM FGF13 RPS6KA2 CD59 ADRB2 AREG ETV1 MYO5C CCN2 SF1 EVI2A SPDEF SYT1 FN1 TFF1
CD9 XIST

Down-regulated or lower (80):
- AK4 (adenylate kinase 4)
- AKR1B10 (aldo-keto reductase family 1 member B10)
- AKR1C1 (aldo-keto reductase family 1 member C1)
- AKR1C2 (aldo-keto reductase family 1 member C2)
- ALDH1A1 (aldehyde dehydrogenase 1 family member A1)
- ALDH3A1 (aldehyde dehydrogenase 3 family member A1)
- ALDOA (aldolase, fructose-bisphosphate A)
- ALOX5 (arachidonate 5-lipoxygenase)
- ATF5 (activating transcription factor 5)
- BHLHE40 (basic helix-loop-helix family member e40)
- BNIP3 (BCL2 interacting protein 3)
- BRCA1 (BRCA1 DNA repair associated)
- CDC25A (cell division cycle 25A)
- CDC42 (cell division cycle 42)
- CDC6 (cell division cycle 6)
- CENPU (centromere protein U)
- CES1 (carboxylesterase 1)
- CSE1L (chromosome segregation 1 like)
- CXCL10 (C-X-C motif chemokine ligand 10)
- CXCL9 (C-X-C motif chemokine ligand 9)
- DDIT4 (DNA damage inducible transcript 4)
- DTL (denticleless E3 ubiquitin protein ligase adapter)
- EBP (EBP cholestenol delta-isomerase)
- EIF4EBP1 (eukaryotic translation initiation factor 4E binding protein 1)
- EIF5A (eukaryotic translation initiation factor 5A)
- EMP3 (epithelial membrane protein 3 (MAM blood group))
- ENO1 (enolase 1)
- ERAP2 (endoplasmic reticulum aminopeptidase 2)
- EZH2 (enhancer of zeste 2 polycomb repressive complex 2 subunit)
- FEN1 (flap structure-specific endonuclease 1)
- GALE (UDP-galactose-4-epimerase)
- GINS1 (GINS complex subunit 1)
- GINS2 (GINS complex subunit 2)
- GPI (glucose-6-phosphate isomerase)
- HELLS (helicase, lymphoid specific)
- HILPDA (hypoxia inducible lipid droplet associated)
- HMGCS1 (3-hydroxy-3-methylglutaryl-CoA synthase 1)
- HNRNPD (heterogeneous nuclear ribonucleoprotein D)
- ID1 (inhibitor of DNA binding 1)
- IDO1 (indoleamine 2,3-dioxygenase 1)
- IL1RN (interleukin 1 receptor antagonist)
- KRT4 (keratin 4)
- LAPTM4B (lysosomal protein transmembrane 4 beta)
- LIG1 (DNA ligase 1)
- MCM2 (minichromosome maintenance complex component 2)
- MCM3 (minichromosome maintenance complex component 3)
- MCM5 (minichromosome maintenance complex component 5)
- MCM6 (minichromosome maintenance complex component 6)
- MELK (maternal embryonic leucine zipper kinase)
- MICALL1 (MICAL like 1)
- MLLT11 (MLLT11 transcription factor 7 cofactor)
- MYBL2 (MYB proto-oncogene like 2)
- NETO2 (neuropilin and tolloid like 2)
- NXN (nucleoredoxin)
- PAICS (phosphoribosylaminoimidazole carboxylase and phosphoribosylaminoimidazolesuccinocarboxamide synthase)
- PCLAF (PCNA clamp associated factor)
- PCNA (proliferating cell nuclear antigen)
- PGD (phosphogluconate dehydrogenase)
- PHB1 (prohibitin 1)
- PHGDH (phosphoglycerate dehydrogenase)
- PNP (purine nucleoside phosphorylase)
- PSPH (phosphoserine phosphatase)
- RFC2 (replication factor C subunit 2)
- RRM1 (ribonucleotide reductase catalytic subunit M1)
- S100A2 (S100 calcium binding protein A2)
- SDC4 (syndecan 4)
- SEL1L3 (SEL1L family member 3)
- SLC16A3 (solute carrier family 16 member 3)
- SLC2A1 (solute carrier family 2 member 1)
- SLPI (secretory leukocyte peptidase inhibitor)
- STK10 (serine/threonine kinase 10)
- SUV39H1 (SUV39H1 histone lysine methyltransferase)
- TAGLN2 (transgelin 2)
- TK1 (thymidine kinase 1)
- TNFAIP3 (TNF alpha induced protein 3)
- TYMS (thymidylate synthetase)
- UPP1 (uridine phosphorylase 1)
- WARS1 (tryptophanyl-tRNA synthetase 1)
- ZDHHC6 (zDHHC palmitoyltransferase 6)
- ZWINT (ZW10 interacting kinetochore protein)
